# pdx1 22135308 duodenum lof mouse gpl1261 gds4348

Organism: Mus musculus
Source: Enrichr library TF-LOF Expression from GEO
Set type: genes differentially expressed after knockdown, knockout, mutation or overexpression of the named gene
Resource: http://www.ncbi.nlm.nih.gov/geo/

Up-regulated or higher (370):
1420063_AT, 1700003D09Rik, 2010002M09Rik, 4932433N03Rik, 4933430H16Rik, 5033415L01Rik, 6330562C20Rik, 9230114K14Rik, A930007I19Rik, A930012M21Rik, Abca1, Ablim1, Acot12, Acox2, Acta1, Adam23, Afap1l2, Afg3l2, Agk, Agrn, AI605517, Akap5, Akirin2, Aldh9a1, Aldob,
Alox12b, Angel2, Angptl2, Anks4b, Ano1, Anpep, Anxa4, Apoa1, Apol7a, App, Aptx, Arl6ip1, Armcx5, Asb4, Aspa, Atp1b1, Atp5f1a, Atp6v1d, AU042686, AU042760, AV252220, Axin2, B930068K11Rik, Bach1, BB117494,
BB166591, BB229621, BB279619, BB282903, BB361377, BB426836, BB481606, BB524880, BB725729, BC094435, Bcar3, Bcl2l11, BE687029, BE691368, BE949141, BE979533, BE989426, Bend7, BG065574, BG066637, BG066991, BG067889, BG070097, BG070107, BG071002,
BG073304, BI440542, Brap, Bsdc1, Bsn, C1qb, C76201, C80171, Camk1d, Casp7, Ccdc163, Ccdc30, Ccdc47, Ccdc50, Ccdc88c, Ccnb1, Cd151, Cdx2, Ceacam12, Cenpa, Cetn2, Cfap251, Chmp1a, Chmp2b, Cib1,
Cirsr, Clcnka, Clic5, Clrn3, Cmpk1, Cndp2, Comp, Cops4, Cox10, Cox17, Creb3l2, Crisp2, Csmd1, Cst8, Ctsb, Cul1, Cul3, Cyp26b1, Cyp4f14, Cytip, D7Wsu130e, D930050J11, Dab2, Ddhd1, Defa3,
Defb7, Dhodh, Dkk2, Dnaaf5, Dnai4, Dnajc24, Dusp3, Dyrk2, Ehd1, Eif1, Elmo3, Epb41l3, Eps8l3, Esco1, Etv5, Exoc6, F2rl1, Faf1, Fam135a, Fam178b, Fbxl14, Fbxl15, Fbxl18, Fbxo2, Fbxo32,
Fech, Fez2, Fgf7, Fgfr1, Fkbp15, Fuca2, Fzd2, Fzd5, Gabarap, Gas2l3, Gas7, Gcnt2, Gdpd1, Gin1, Gjd2os, Gle1, Gm10638, GM19496, Gm1965, Gm8273, Gm9900, Gpr132, Gpr15lg, Gramd1b, Gskip,
Gucy1a1, Gyg1, H3f5, Harbi1, Hes1, Hey1, Hps3, Hps5, Hrh1, Hs6st2, Hspa2, Ifrd1, Ift80, Il21, Ipmk, Itgb3, Jmy, Kcna5, Kcnk5, Rbp2, Keap1, Mpp1, Kif5b, Krt20, Lancl2,
Lap3, Lats2, Lin7b, Lin7c, LOC552882, Lpar1, Lpin2, Lpin3, Lrig3, Lrp5, Lta4h, Lypla1, Bap1, Map7d2, Marchf5, Marcks, Matn3, Mbtd1, Mcpt1, Mcub, Med18, Mex3d, Mfsd6l, Micu2, Mir22hg,
Mllt10, Mpdu1, Mrpl54, Mrps15, Mtap, Mtmr11, Mtmr14, Mttp, Mus81, Myoz2, Mzt1, Nap1l1, Ncam2, Ncoa2, Ndnf, Drg1, Ndufb8, Ndufs5, Nherf1, Nherf4, Nktr, Npc1, Npy1r, Nr2f1os, Nsun4,
Ocln, Olfm3, Optn, Otub2, Pard6b, Pcolce, Pdcd6ip, Pdk3, Perp, Pgap1, Pgap2, Plppr1, Pof1b, Pofut4, Pou2f2, Ppm1b, Ppp2r5a, Prkag1, Prkag2, Prox1, Prr15, Psma6, Psmc1, Ptpn6, Ptpro,
Pvr, Rab11fip3, Rab11fip5, Rab5a, Rabgap1l, Rabif, Rad54l2, Ranbp9, Rap2c, Rapgef5, Rassf3, Rbbp6, Resf1, Rhebl1, Rictor, Rnf11, Rnf19a, Samd4, Sap18b, Scamp1, Scyl2, Senp1, Senp2, Serinc3, Sesn1,
Sfxn3, Sgpl1, Sh3gl1, Sh3glb1, Sirpa, Six3, Slc43a2, Slc4a3, Slc5a12, Lat2, Slc9a5, Slfn5, Smim30, Snrk, Snupn, Socs6, Spin1, Spmip6, Spred2, Sra1, St3gal2, St3gal3, Stx18, Stx5a, Sucla2,
Suco, Sult1b1, Tbp, Tbx2, Tdrg1, Tfg, Tlcd5, Tmcc1, Tmem170, Tmem9b, Tob1, Trabd2b, Trim16, Trim21, Trim59, Trim71, Trpm7, Tuft1, Tut1, Txn2, Ubac2, Ubb-ps, Uevld, Ugcg, Ush2a,
Usp47, Vnn1, Vps29, Vps35l, Vwf, Wdr35, Wdsub1, Zbed4, Zbtb25, Zbtb43, Zfp143, Zfp318, Zfp39, Zfp622, Zfp626, Zfp770, Zik1, Zkscan1, Zwint, Zxda

Down-regulated or lower (419):
Ralyl, Pank1, Rundc3a, Gm266, AI480643, Hpcal1, Gm5785, Gsta4, Kdm4a, Gjb1, Ccm2l, Tmem9, Tssc4, Mrgpre, Spata17, 1700093J21Rik, 7030407E18Rik, 4933435E02Rik, Papss2, Atxn7l1, Slitrk5, Gatc, Rdh1, Snca, Sult1c2,
Csl, 1445587_AT, BB204425, Tafa2, BB735884, Rab2a, Slc4a7, Sfmbt2, Igdcc4, Cep19, BE992956, Gpc4, Reep5, BE980833, Slc66a2, Supt6, BG069046, Prdm16, C79456, Slc35h1, Arfgef3, Bnip2, BM228049, AI504711, Atp2b1,
4930483O08Rik, Folh1, Dennd1b, Cul7, AV228518, 1600014C23Rik, 1700018P08Rik, C030046M01Rik, Ncoa4-ps, Flrt3, BG073566, Vmn1r56, Cyp17a1, Sltm, Pex11b, Flnb, Gm19451, Alcam, Phf8l, BG068693, Mov10l1, Slc13a1, AA673515, Kif6, Npr2,
Plxdc1, Ubash3a, Chat, Arhgef40, Spta1, Fabp9, Prox1os, Plp1, Gpr137b, Dop1a, BG067509, Sstr4, D18Ertd201e, Nol11, Adgrv1, AW108268, Slc6a5, Lce1h, 6330437I11Rik, Epb41l4b, Pclo, A230101C19Rik, Ctsm, Tmprss6, Gper1,
Slc16a11, Ca8, Zdhhc23, Psmg4, Cacfd1, Ptprn2, Yod1, Ahsa2, BB390851, Alpi, BB487314, 4930405N21Rik, Rnd1, Gm1070, BB153954, 4930533K18Rik, AW124794, Fgfr4, Il1rapl2, BB189136, Eps8l1, Gm9861, LOC100862268, Cgnl1, Asgr1,
Cd247, Peli2, Slc26a6, Ints14, Krtap7-1, Sdha, BB460243, 5830407E08Rik, Tln2, Herc2, BB534712, AU022855, Hyal4, AW492145, Csta1, Qtgal, Ikzf2, BG069039, Ninj1, Reg1, Rtn4ip1, 1700082C02Rik, Ankrd33b, Uhrf1, Myl12b,
GM19887, Fancm, BB536410, Ankrd11, Meg3, Pdx1, Gfpt2, Mllt11, BB248804, BG060522, Rian, AB041806, Fbxo16, BB263113, Tmem258, BB023692, Gip, BB201499, LOC100505262, Hic2, Dok7, Nt5c3, BB041834, BG797387, Chl1,
Crtac1, Col25a1, Gprc5d, Ibtk, C77405, 1700013H16Rik, Tmprss13, Klk1, 2610012C04Rik, Tmeff2, BB485539, Habp2, 4933407G14Rik, Nisch, Akp3, BG070299, BB307266, Adamts18, Rps4l, BE852133, AW553541, 5830468F06Rik, Brdt, Rspo2, Prr15l,
Arih1, Lefty1, BM238998, BM237796, Ccdc85a, Smoc1, Wscd2, Kcnma1, Slc30a10, Mei4, Kcnh2, BG067531, AW550050, 1421674_AT, Wwp1, BB154131, Cacng2, Sncb, Cxxc5, Pisd-ps1, Il1rl2, Fam184a, Prdx4, D5Ertd102e, Arfgap2,
1810053B23Rik, Zcchc7, Cdt1, Tmem86b, Slc25a54, Polr1d, BE979518, Tmem212, Ccr1l1, Atp13a4, Ugt2b38, BE979183, BE957311, Abcc5, BB334199, BM935986, Kif15, Dcpp3, AV381845, Zfp316, 5430425E15Rik, D15Ertd180e, Fancc, BB206454, Opn4,
Sox11, Sv2a, AV293420, Wbp11, Nav2, 6430537K16Rik, Synpo2l, Mindy1, Mcm10, 5730408A14Rik, Mchr1, Cdk5r2, S100g, BB442503, Shc2, Gk5, 5830458C19Rik, Ccdc77, Sorcs1, AI852373, Tex11, Sgcg, BB748505, Ly6g6c, BB204648,
Ints6, Sipa1l1, AV248029, Hormad1, Usp46, Cdc73, Rbm39, Ppp1r13l, AW550676, Fth1, Cntrob, Hunk, 4930483J18Rik, BI102599, Slc40a1, Ccdc198, Pcyox1, Mprip, Mybl2, Foxh1, BB077313, Cdc50a, Trim2, Slf1, Rtn4r,
Gls, Dock8, BE952410, Ttc7, Tfdp2, Efl1, Rfx4, Zswim5, Ank1, Tex101, BG070618, Spp1, BB046190, E330013P04Rik, 1700113H08Rik, Polr3e, AW456869, Ighm, Bcl2l14, BE651535, Tyrp1, AW049407, Adamts20, Klk1b24, BE865070,
Nr2e3, Klra12, Grid2, Sestd1, Slc6a17, 6330403L08Rik, 4933430H06Rik, Dusp26, BG063769, Eif4e2, Sla, Tmem216, Agap1, Rorb, Cct8l1, 4930526L06Rik, Glo1, 4930456G14Rik, Runx1, Fam135b, Arsj, 6430501K19Rik, BB243237, Smim5, Mrps9,
Hira, Fbxl16, Pitpnm3, BB766038, BB211417, Sorbs2, Fxyd7, Tra2b, Cnpy2, Gdf3, BB735978, Peds1, Cdk13, 9130008F23Rik, Tas1r2, Scap, Specc1, BB344838, Daam1, BG067824, Rag1, BB088181, Btrc, Jakmip2, Slc19a3,
Cyp2g1, Dlx4, BB528225, Setdb1, AW455404, 2410018L13Rik, Hnrnpr, Mrpl35, Frk, 2210411G17Rik, BB491630, BB242023, Alppl2, Lfng, Cep164, Elavl2, Mbp, Ecel1, Abhd17b, Pikfyve, LOC100043315, Plxna2, AW557641, Fndc7, Spata4,
St3gal6, D6Ertd474e, BB797251, Zbtb47, Casr, BB307421, Mkln1, Igfbp1, Gm4432, Aipl1, 5730552O08Rik, Gcnt3, Mtss1, Ap3m2, LOC171588, Porcn, Ap2a2, Slc4a4, Cx3cl1

Study: GDS4348
